Organism: Mus musculus
Source: Enrichr library RNAseq Automatic GEO Signatures Mouse
Set type: genes differentially expressed between conditions of a GEO RNA-seq study

Up-regulated or higher (250):
Igkv12-46, Stx11, Prc1, Wfdc21, Pus1, Pclaf, mt-Nd3, Serpina3g, Hdc, Ctse, Tmed9, Spag6l, Ca1, Gm29216, Selplg, Spc25, Slc30a6, Sell, mt-Co2, Ly6g, Sirpb1b, Ncapg, Dgat1, Amph, Bmp3,
Gpat3, Nusap1, Ly6a2, P2ry10, Aspm, Fcnb, Cd19, Pilra, Sgms2, Pygl, Gm11512, Gm3411, Acap1, Cdca3, Slc4a1, Gm5616, Acod1, Cyfip2, Atp8b4, Pou2af1, Lamtor3l, Ngp, Cyp1a1, Ltf, Ccnf,
Cybb, Bub1b, Chil3, Ncoa4-ps, Itgb2l, Lck, Tpx2, Csf3r, Il1r2, Gm12258, Lcn2, Mpo, Olfm4, Tbc1d10c, Galnt6, Irag2, Top2a, Cd300lb, F10, Tlr13, Arg2, Pira2, Ly6c2, Cnr2, Hcar2,
Slc38a1, Slco4a1, Gm20518, Cd79a, Pglyrp1, Cdc6, Gnb1, Mrgpra2b, Gm14165, Ccr7, Gpr171, Igkc, Ttc41, Ms4a3, Slc35a5, Fpr1, Ccnb1, Cdk1, Rhag, Jchain, Gm13340, Fpr2, Tyrp1, Mmp25, Shpk,
Iglc2, Asf1b, Tmem154, Gm3373, Samsn1, Jaml, Il1b, Add2, Cd177, Ccl11, Gm14434, Nfe2, Racgap1, Gpr18, Hmgn2, Depdc1b, Gypa, Trem3, Cd44, Fcgr4, Napsa, Ca2, Trem1, Ptprcap, Kif15,
CR936839.1, Ms4a4b, Oas1g, Irf7, G0s2, Ncf1, Acot11, Gm3252, Sirpb1a, S100a8, Rplp0-ps1, Mxd1, Orm1, Dhrs9, Stk17b, Ccnb2, Mchr1, Arhgap4, A530064D06RIK, Slfn4, mt-Nd6, Myf6, Tagap, Mefv, Sash3,
AW011738, Ddb2, Marco, Glipr1, Pbk, Slco4c1, Pgd, Rrm2, Ighg2b, Mcemp1, Elane, Zc3h6, Retnlg, Spn, Ube2c, Slc18a2, Clec4e, Gm9625, Fam107b, Esco2, Abcg4, Plbd1, Camp, Scart2, Sp140,
Gm28438, Cytip, Ifitm6, Mrgpra2a, Slc43a1, Parvg, Ly6g5b, Glrx, Slc16a3, Fen1, Syne4, Prtn3, Clec4d, Cd52, Spns3, Gm2974, Cd300lf, Mmp8, Apol11b, Sema4d, Sla, Fgr, S100a9, IL1F9, Coro1a,
Lig1, Rhd, Ighm, Gm10406, Gm3020, Arhgdib, Tlr2, Slpi, Bnip3l-ps, Nrg1, Gm8730, Rdh12, Gm8199, Sh2d2a, Plaur, Itgb7, Gm8369, Fosl1, Padi4, Ncf4, Kpna2rt, 9830107B12RIK, Hp, Ckap2l, Chi3l1,
Eml2, Adam8, Gm10409, Cldn13, Cd96, Trpm2, Gpr37l1, Gata1, Slc10a6, Tuba4a, Kcnab2, Lgals4, Cd14, Depdc1a, AB124611, Gm16477, Cyp4f18, Mapk13, Lmnb1, Mcm5, Rac2, Gm8420, Hemgn, mt-Co1, Slfn1

Down-regulated or lower (250):
Syt7, Pphln1, Pcdh17, Zfp605, Rif1, Trim12a, Igip, Col2a1, Trpc6, Eid2b, Anp32a, Cntd1, Pcsk7, Gramd1c, Cacna1g, Ahr, Ppfia2, Map9, Pcdhga9, Zer1, Zfhx4, Dennd4c, Nap1l3, Gm20695, Thsd7a,
Gal, Gsto2, Col1a2, Mvp, Ro60, Eogt, Sybu, Prox2, Dcaf5, Zfp182, Slitrk6, S1pr2, Ankrd26, Pcdh9, Pcdhgb4, Tacr1, Arhgef5, Insr, Itih3, Ppp1r3c, Trank1, Zmiz1, Lep, Dync2h1, Nkap,
Serpind1, Dync2i1, Zfp456, Samd8, Ccdc136, Trpc1, Abcg3, Tmc7, Magi1, Fgfrl1, Dsel, Zfyve1, Mark1, Cars1, Kirrel3, Zyg11b, Tnc, Iigp1c, Arsj, Ptchd4, Avl9, Dedd, Ypel2, Slco2a1, Gm11653,
Glb1l2, Plac9, Med26, Gask1b, Zscan20, Wasf1, Cttnbp2, Agbl3, Prkg2, Ranbp6, Caskin1, Slx4ip, Syt15, Rgs16, Ablim2, Nckap5, Sp4, Gm8750, Chmp7, Scn3a, Cfap69, Ccdc92, C77370, Pygo1, Aplnr,
Oaf, Glis2, Zfp759, Tln2, Fam171a1, Adamts12, Tmem260, Col1a1, Castor2, Mga, Gm9938, Gpc6, Rassf9, Vstm5, Kcnq4, Tlcd5, Chst8, Gm7334, Helz, Echdc3, Scn2b, Rrp12, Nxpe4, Lca5, Gm15696,
Il11ra2, Kcnn3, Zfp946, Grip2, Zfp60, Col6a3, Asns, Slc18b1, Rrbp1, Tshb, Farp1, Adcy1, Map7d2, Hhip, Sarm1, G6pc3, Pcdhb19, Rpl17-ps8, Gulo, Gpr21, Zmat1, Lama3, Tmem132c, Spef2, Vars2,
Rfx5, Sdk1, Fhip1a, Nxf2, Shox2, Cep112, Nhsl2, Ccnd1, Runx1t1, Emilin1, Trpv4, Rsl1, Rs1, Rnf217, Cage1, Nr1h4, Chil5, Lrrk1, Nlrp10, Tigd5, Cpap, Vegfc, Mocs1, Frem1, Prrg3,
Syne2, Btla, Luzp1, Parm1, Aebp1, Nf2, Nynrin, Trim35, Ppm1l, Ankrd6, Ahctf1, Sardh, Acan, Layn, Shc2, Nebl, Gm4204, Dnm3, Kcnk3, Cyp3a13, B3galt1, Lonrf2, Lysmd4, Lancl3, Slitrk1,
Map10, Fzd7, Mbd5, Ahnak, Gemin4, Rflna, Sdc1, Vdr, Ttc21b, Nipal2, Zfp711, Borcs6, Adgrl3, Lpp, Akap17b, Spag6, Nrp2, Zfhx2, Dhx29, Ets1, Lrp12, Myh10, Tbx3, Wnt5a, Ctnnal1,
Creb3l2, Rpap3, Kcnd3, Camsap1, Tmem117, Pianp, Hhipl2, Ccnb1ip1, Nalcn, Ngfr, Usp43, Tox3, Zdbf2, Ano2, Adam15, Pard3, Rnf128, Rbm46, Pnma1, Gm6166, Gpld1, Ncoa4, Ret, Arhgap26, Vps13d

Gene set: Auf1 Ko Satellite Rna-Sequencing GSE83555 1
Study: GSE83555
